CPC005 VCAP 24H-ici-118,551 hydrochloride-10.0
Homo sapiens, Enrichr library LINCS L1000 Chem Pert

Set type: genes differentially expressed after treatment with a drug or compound
Resource: https://clue.io/

Up-regulated or higher (8):
ABCC2, AK2, APEH, DLEC1, EPB41L1, NPR2, NPY, PTK2B

Down-regulated or lower (11):
ARID4B, CALHM2, CASP6, CRK, CYP1A2, ERBB2, GATA2, JADE2, NOLC1, SLC25A46, UBE2L6
